Organism: Homo sapiens
Source: Harmonizome dataset LINCS L1000 CMAP Chemical Perturbation Consensus Signatures
Set type: small molecule perturbation
Association: gene-small molecule associations by differential expression of gene following small molecule perturbation
Measurement: gene expression by L1000 assay

Increased expression (298):
APAF1, STAC, HAND1, DDR2, TBCB, TPST2, RET, CWC25, TIMP3, NUP205, KRT12, FAM163A, LOC100130331, PRSS12, EXD2, ZNF23, POLR3F, TLR5, CNGA3, CDKL3, SPATA6L, DCAF17, RARS2, RIMBP2, NAGA,
OR2B2, AHCYL2, RAD21L1, SIRT4, CNPY3, PDE12, BEND5, COL4A1, TENM4, ICAM4, CEP97, SPRYD7, H2BC5, EIF4EBP1, EIF1, CHGA, ZNF214, CDH11, CNGB3, ZKSCAN8, SCRN3, DGKE, OLFML3, ADCY7, ATP2C2,
MTMR8, PLA2G4C, KRT38, SLC4A1AP, OLFML2A, NR2C2, GABRA3, ZNF614, TAF1B, TRPC5, TDRD1, LOC730101, KRT75, ZNF484, MSTN, ATP2A2, CNGB1, LARP4, ARSJ, PIGA, PAM, UBR2, TP53BP2, SNX24, CRYBA2,
MINAR1, ATG10, BPNT1, SCPEP1, TFAP2B, MYL12A, BAALC, HRH4, KCNJ14, COL6A1, ZNF573, ARMCX1, TBC1D22B, WDCP, MCFD2, RUNX2, BIN2, GOSR2, POLR1F, PSMB3, SPICE1, RPL23AP7, DEPP1, MYEF2, GABRG3,
TMCO1, PCSK2, STAB2, ASTN2, PPAT, ZNF197, NAA11, HLA-DMA, MSH6, ASAP3, DUOX1, S100A7, SERPINH1, UTP18, HTN1, FGF12, ENDOD1, ITGB6, UNC13B, ACKR2, ATP2B4, ZBED8, PACRG, NMBR, HSP90B1,
TBXA2R, AAMDC, SLC9A7, SH2B3, UNC5C, EPCIP, FGF14, TBX6, LIN37, RGS5, HS3ST3B1, VPS8, UST, TRPV1, RAB1B, PCDH17, HPGDS, ANKS1A, ARL15, PGRMC1, TAF7, HAND2-AS1, POLR2C, CHI3L2, LCOR,
PHOX2A, GALNT7, IFNA5, DBH, EPRS1, OR2B6, PURG, ADAMTS20, HLA-DQB2, PRKG1, HLA-DPA1, RRAGB, BRINP2, CIITA, CD22, CACNA2D1, ME1, POU3F2, LRRC8B, PSG3, SPARCL1, ARK2N, UBA2, FERMT2, TBC1D19,
ZFP30, MTHFD2L, UBE2NL, KCTD12, BRIX1, ZNF571, CNBP, ATP6V0A4, ITSN2, HMGN5, RBM39, RNASE6, BCL2, DRC8, CHAC1, DACT1, SLC25A36, GREM2, GNPAT, PIBF1, ZFP37, RAB28, NFE2L1, ZNF749, TMOD1,
ZNF175, PSG7, SETMAR, GAP43, PBX3, RBMS3, CHORDC1, NABP1, PRKN, KIDINS220, CCDC15, SOX11, CSF2RA, EDEM3, TIPARP, VIM, DRC9, ACTA2, FOXL2, CXCL13, AGO3, CNN3, DNASE1, GTF2E2, JMJD6,
MAB21L1, SERPINB1, CYP3A4, WNT5A, DDX47, PIP4K2B, AHR, DUSP10, MAGEC3, C1QB, ITGA1, NACA2, HLTF, LUM, CD53, UFC1, PCF11, OPN1SW, TAC3, CNTNAP2, TTLL7, HSD17B3, ATP13A3, MORC1, PAGE1,
KCNG1, YPEL5, TLR2, DOP1B, PSG9, HSF2, CDKAL1, BCLAF1, ADAMTS8, KIAA0408, EIF4G2, TGFBR1, COL6A3, NUP88, MBD4, LINC00588, TEX15, CCNB1IP1, PHOX2B, MAGEA4, CCDC68, DHFRP3, CREG1, ARHGEF26, KRTAP9-9,
AVPR1A, HLA-DQA1, FMO5, INTS12, HLA-DRB6, TOX, GPN3, RAP1A, IL1RAPL2, RNGTT, ZNF345, SMG1, AGBL3, SYNE3, NAIP, ZBED4, STX2, SNTB1, FCER2, PANX1, ATP10D, IL1RAPL1, DNAJC28

Decreased expression (356):
TRIM17, SLC5A2, ZNF839, EML3, GPR137, FKBP6, KIFC3, KIR2DS4, FAM153A, OR3A3, OPLAH, C2orf72, GIT1, ACR, DPP6, MTCH2, HOXD9, B4GALT2, IL18BP, ABCC2, THOP1, SQOR, DMTN, PLXNB1, APOM,
PPP1R17, B3GNT4, B4GALNT1, CHMP4A, AQP7, CLMN, CLBA1, MC4R, CHMP6, PARD6A, CEACAM3, KIR2DL1, ALPG, ADAMTS13, GJC2, INSL4, MST1, PLEKHG3, TRMT61A, STK25, ZNF446, PHF20L1, CASP5, PHYHIP, SLC22A6,
ELOVL1, AGRN, WDR73, TUT1, EBLN2, ZFYVE9, CTCF, SPTBN2, SLC67A1-AS, SNAPC2, RASAL1, SMO, AKAP3, SHCBP1L, PDE9A, GDF9, ALOX12, BECN1, OSGIN1, SEC11A, CFAP69, MYD88, KCTD17, COL17A1, OXCT2,
GRINA, IGF1, SLC66A2, ABHD11, EPB41L1, FMO1, KMT2D, LIPE, CDH7, SPDEF, LMTK1, NCKIPSD, ASIC2, TMPRSS5, NPHS2, VRTN, ATF5, SLC13A3, GPR143, CNMD, TRAPPC14, AQP2, AP3S2, PHLDA3, CEP170B,
COL4A5, SKI, RABL6, COX5A, GJB1, VWA7, ZMPSTE24, ZSCAN16, AFP, MZT2A, USB1, IFNB1, CCT6B, VAV3, RANBP3, ABCA2, ITIH2, NHERF4, PHLDB1, PCDHGA9, ZBED1, USP19, TMPRSS6, INAVA, KIF5C,
PA2G4, CLN6, AMBP, CADPS2, KYAT3, PRND, CD8B, GRK1, OR1F2P, KIR3DL1, TP53TG1, TCF3, NEO1, GALE, CGB3, BEST1, EMX1, GLI1, SLC22A14, CUX1, DNAAF8, TEX264, LSR, FURIN, NR3C1,
MSRA, FKBP10, CAMKV, CIC, ZNF592, ALB, PIK3C2B, MEGF6, PSD, UMOD, MEOX1, GJA3, GBX1, CIAPIN1, MTHFS, ATP5F1D, IDUA, GYG2, F3, SETD1A, IKBKG, PLA2G7, NSG1, FGFR3, ZBTB44,
GPR137B, NCDN, ZHX2, ADM2, CXCR1, PNPLA2, KLC2, ACTL7A, EVX1, ZNF629, HTR1A, IL5RA, DPP8, AMBRA1, MTG1, COL4A6, C10orf95, RAB17, NF2, BAAT, GTF3C5, CYP4F3, PKP3, MIR124-1HG, MYO19,
MAGEC2, PLEKHA6, RIGI, TYRP1, PITX3, PPP2R2D, NDE1, KIF25, PTAFR, IL22, ROM1, MME, BCORL1, PARP3, C1orf56, PDE1B, NR2F6, SLC9A8, HGFAC, SLC66A3, ATG2A, FANCI, MRPS11, SRCAP, HAL,
CRLF2, PAH, RNF185, FPR2, PLEKHA4, POLM, NQO1, ASF1B, RGS12, LOXL3, CADM1, MSL1, KCNJ4, BCL2L1, ACBD4, SOD3, RAB21, TGFBR3, ADAM11, HTR2B, NCAN, EBNA1BP2, PEX10, DCAF11, DGCR5,
PGAP4, PTH1R, XPNPEP2, BOK, SLC19A1, LILRB2, CHRNA10, SLC9A5, MEPE, TRANK1, CHRNB2, PPCS, SERPINA1, AKR1C1, S100G, MAB21L4, KCNIP2, COMMD4, MAEA, LBR, PFKFB3, KLRK1, LYZL6, WNT4, CCDC9,
FAM111A, HSPB7, SETDB1, CIDEC, PLCH2, USP4, MFGE8, EEF1A1, GHSR, REEP2, TJP3, TRAPPC9, OR7A17, DKKL1, PCDHB3, PTGES2, DNAAF11, CAPN10, IQSEC3, POMT2, ZBTB25, POLG, MAPK4, PKLR, MCM7,
LINC01565, ZNF692, NRIP2, CHRNA2, TCF15, KCNK1, NUDT18, AURKB, RPL32, AIRE, CHD8, EPS8L2, NADK, STK11, GAREM1, GPRC5B, MYRF, PICK1, PLIN1, PPP1R1A, DDX42, NXPH3, LAMA5, CTDP1, NOS1AP,
POM121, UEVLD, APOH, DYRK1B, TESC, NKX2-5, APEH, RRP1, RELN, RPS14, PTGER1, GSDMD, INF2, KCNA10, RAB22A, CYP11B2, EPN1, CERK, HRH3, CHAF1B, THEM6, ZNF696, STIMATE, SPR, UBE4A,
DPF1, NPAT, BARD1, MATK, PCDHGB5, HNF1A

Gene set: BRD-K16064200
